Organism: Homo sapiens
Source: CM4AI KOLF21J CRISPRi Gene Perturbation Atlas, Harmonizome

Up-regulated genes (298):
ABCA10 ACADL ACP7 ADGRG1 ADORA3 AGFG2 AIFM3 AKR1C2 AKT3 ANGPTL5 ANKRD13D ANKRD2 ANKRD61 ANKRD62 ANKRD65 ARMC2 ATOH1 ATP13A5 AZIN2 BANF2 BCO1 BFAR BFSP2 C10orf67 C11orf91
C15orf62 C18orf54 C3AR1 C9 C9orf152 C9orf43 CAGE1 CATIP CCDC42 CD27 CD5 CDCA3 CDH22 CELF6 CERS3 CFAP99 CFP CHRNA1 CHRNB3 CHSY1 CIB3 CIDEA CIMAP2 CLEC18B CMPK2
COL15A1 COL19A1 CPLANE2 CPXM1 CREB3L2 CRH CRX CSAG3 CSMD3 CTRL CTXN2 CXorf58 CYP2C18 DDRGK1 DLK2 DLX3 DMRT1 DNAI2 DNAJC2 DNHD1 DUOXA1 EEF1AKMT4 EEF2 EFHB EMX2
EPPIN EPX ERG ERVW-1 ESAM ESPNL EVPL FAM131C FAM153A FATE1 FCGR2A FGF16 FNDC1 FOXJ2 FOXS1 FRAS1 GAA GALC GALNT18 GALP GCM2 GDPD4 GIPR GLOD5 GLYATL3
GPD1 GPR150 GPR179 GPR22 GREB1L GRIA2 GRIFIN GSTA2 GSTT2 GUCY2F H1-6 HBG2 HEATR9 HELT HES2 HES3 HHATL HHIP HLA-DQA2 HNRNPA1 HPS1 HRH4 HSPA4L HTR1E HTRA4
IFIT1 IL25 IL40 IL5 ISLR ISLR2 JMJD1C KCNA1 KCNA7 KCND2 KCNE4 KCNF1 KCNIP1 KCNJ4 KIF13A KIF1C KLHL6 KRT14 LCN12 LEP LGALS12 LKAAEAR1 LMTK3 LOC107986837 LOC124909439
LOX LRG1 LRRC3 LRRN4 LTB4R2 LY6G6D LYG2 MAB21L1 MAGEA2 MAL MAP4 MCOLN3 MGAM MIA2 MMP12 MPL MS4A4A MT1HL1 MUCL3 MYBL1 MYBPC1 MYH7 MYO1A MYOM3 MYZAP
NCF1 NECTIN4 NFASC NIPAL4 NNMT NOTCH2NLR NPAP1 NPAS4 NPIPB6 NPIPB7 NRGN NUTM2B NUTM2F NXPE4 OGFOD3 OLR1 OR13A1 OR2D3 OR51A7 OR52H1 OR5A1 OSR2 OVCH1 PACS2 PAGE4
PBOV1 PCDHB12 PCDHB8 PCDHGA7 PDIA2 PEAK1 PLA2G10 PLA2G4E PLCXD3 PLPP4 POGLUT3 POTEI POU2AF1 POU3F2 PPIL3 PPP2R2A PRDM16 PRPH PRR18 PSG8 PSKH2 PTGER4 PTOV1 PTPN20 RETREG1
RGS12 RIIAD1 RNF126 RNF128 ROM1 ROPN1L RORB RUSC2 S100A5 SAPCD1 SCN10A SCRT2 SGK2 SH2D3A SHBG SLC22A9 SLC25A30 SLC31A2 SLC36A2 SLC52A3 SLC5A8 SLC5A9 SLFN11 SLX4 SNN
SPATA31C1 SPATS1 SPDYE2B SPEGNB SPHKAP SPIRE2 SRSF3 SSTR5 STKLD1 STUM SUN3 SUN5 SYCP1 SYNM SYT15 TASOR TCN1 TLR7 TMC3 TMEM244 TMEM40 TMPPE TMT1B TNR TNS4
TP53BP1 TPH1 TPM2 TRERF1 TTLL13 TZMP1 ULBP3 USP10 VSIG1 VTCN1 VTN WNT16 WNT4 YIPF7 ZCCHC18 ZDHHC3 ZMYND10 ZNF195 ZNF491 ZNF525 ZNF600 ZNF737 ZPLD1

Silenced gene: TNPO1
